SUCLA2
Homo sapiens, CM4AI KOLF21J CRISPRi Gene Perturbation Atlas, Harmonizome

Up-regulated genes (244):
ABCA9, ABLIM3, ADAM7, ADAMTSL5, AMER3, AMIGO3, ANKRD53, APOC4, ARHGAP15, ARIH1, ARMC12, ARMCX5-GPRASP2, ARMH2, ASB17, ATOH8, ATXN10, AVPR1A, BAHCC1, BANF2, BCDIN3D, BFSP2, BTNL8, BUB1B, C17orf113, CALHM3,
CASKIN2, CBX2, CCL25, CCL3L3, CCR8, CD177, CDKN2AIP, CFAP68, CFAP97D2, CFB, CGB3, CHRDL2, CHRND, CLCNKA, CLDN18, CLDN34, CLDN5, CLIC5, CNTNAP3C, CPLX4, CSAG3, CSNK2A3, CX3CL1, CYP26C1, DCST1,
DDRGK1, DEFB109B, DNAI7, DUSP8, EBI3, EHF, ELAVL3, EPHX4, F5, FA2H, FAM240B, FFAR4, FIBIN, FITM1, FRMD1, GAB3, GADL1, GALR2, GATA3, GDF9, GFAP, GJA9, GMFG, GNG5B, GPR35,
GPR6, GPRC6A, GRK1, GSC, GSTT2B, GTSF1, H2BK1, H4C15, HAPLN2, HBG2, HCRTR2, HLA-DPA1, HMX1, HP, HSPB7, ICA1, IL10RA, IL11RA, IL17REL, IP6K3, ITGA7, KASH5, KAT2B, KLHL35, KRT23,
KRT72, LAMB3, LGALS12, LHX5, LMAN1L, LOC107986837, LOC122526780, LRRC36, LRRC73, LSP1, LTBR, LY6S, LY9, MAGIX, MAMDC4, MB, MCUB, MGAM, MGAT5, MLEC, MLN, MNMIP1, MORN5, MSANTD1, MSMP,
MTX3, MYH13, MYH9, MYPN, NGFR, NKD2, NNMT, NOMO2, NPAS4, NPBWR1, NYAP2, OC90, OLFML1, OLIG3, OR10G3, OR10R2, OR2A14, OR2J3, OR2L2, OR52P1, OR8D4, OSBPL11, OXT, PADI6, PCDHA2,
PCDHA3, PDYN, PIK3CG, PIRT, PIWIL1, PKD2L1, PLCD4, PLPP4, PPP2R2A, PRAP1, PRR18, PRR35, PRRX1, PSG3, PSMA8, PTGS2, PTP4A1, PTPN20, PTPN7, RAB40AL, RBP7, RDH12, RERGL, RGS4, RND1,
ROM1, SCLY, SCN10A, SCNN1G, SERPINE1, SGCZ, SIGLEC11, SIGLEC15, SLC10A6, SLC17A3, SLC17A8, SLC22A14, SLC24A4, SLC26A9, SLC29A4, SLC36A2, SLC38A3, SMARCE1, SMIM17, SMIM31, SOX14, SP5, SPDYE18, SPNS3, ST8SIA4,
STING1, STMND1, SUN3, TAS1R2, TBC1D19, TBXA2R, TCAP, TEX52, TFF2, TLR3, TLR6, TMEM176B, TMEM200C, TMEM52B, TMPRSS15, TMPRSS7, TMTC2, TNNI1, TPGS2, TPPP3, TRHR, TRIM26, TRIM42, TRPM8, TSBP1,
TTC16, TTC22, TTC36, TUBB1, UQCC5, VASP, VMO1, WFDC2, ZEB2, ZFP57, ZFP92, ZNF225, ZNF581, ZNF583, ZNF705D, ZNF790, ZPBP, ZPLD1, ZSCAN18
